# CPC004 HA1E 24H-promazine hydrochloride-10.0

Organism: Homo sapiens
Source: Enrichr library LINCS L1000 Chem Pert
Set type: genes differentially expressed after treatment with a drug or compound
Resource: https://clue.io/

Up-regulated or higher (65):
- ABCE1 (ATP binding cassette subfamily E member 1)
- NAV2 (neuron navigator 2)
- IFNGR1 (interferon gamma receptor 1)
- ABL1 (ABL proto-oncogene 1, non-receptor tyrosine kinase)
- BATF (basic leucine zipper ATF-like transcription factor)
- EIF5 (eukaryotic translation initiation factor 5)
- NFKBIB (NFKB inhibitor beta)
- ABI2 (abl interactor 2)
- CPSF7 (cleavage and polyadenylation specific factor 7)
- ALOX5AP (arachidonate 5-lipoxygenase activating protein)
- CDC14A (cell division cycle 14A)
- RPL39L (ribosomal protein L39 like)
- MSH6 (mutS homolog 6)
- DTL (denticleless E3 ubiquitin protein ligase adapter)
- ITGB5 (integrin subunit beta 5)
- PRLH (prolactin releasing hormone)
- MAIP1 (matrix AAA peptidase interacting protein 1)
- NALF2 (NALCN channel auxiliary factor 2)
- NOTCH1 (notch receptor 1)
- IGHM (immunoglobulin heavy constant mu)
- PTK2B (protein tyrosine kinase 2 beta)
- DSG2 (desmoglein 2)
- CNOT8 (CCR4-NOT transcription complex subunit 8)
- CCDC91 (coiled-coil domain containing 91)
- CA12 (carbonic anhydrase 12)
- CNOT3 (CCR4-NOT transcription complex subunit 3)
- CBFA2T2 (CBFA2/RUNX1 partner transcriptional co-repressor 2)
- CDH3 (cadherin 3)
- APEH (acylaminoacyl-peptide hydrolase)
- ARHGAP28 (Rho GTPase activating protein 28)
- DPF2 (double PHD fingers 2)
- HSPA1L (heat shock protein family A (Hsp70) member 1 like)
- CBLL1 (Cbl proto-oncogene like 1)
- CDK2 (cyclin dependent kinase 2)
- ADH5 (alcohol dehydrogenase 5 (class III), chi polypeptide)
- SMC1A (structural maintenance of chromosomes 1A)
- CASP6 (caspase 6)
- H2BC8 (H2B clustered histone 8)
- CCL18 (C-C motif chemokine ligand 18)
- JMJD7 (jumonji domain containing 7)
- CLPX (caseinolytic mitochondrial matrix peptidase chaperone subunit X)
- HUS1 (HUS1 checkpoint clamp component)
- AP1S1 (adaptor related protein complex 1 subunit sigma 1)
- GMFB (glia maturation factor beta)
- L1CAM (L1 cell adhesion molecule)
- ZWINT (ZW10 interacting kinetochore protein)
- NAXD (NAD(P)HX dehydratase)
- IL6ST (interleukin 6 cytokine family signal transducer)
- GYS1 (glycogen synthase 1)
- NQO2 (N-ribosyldihydronicotinamide:quinone dehydrogenase 2)
- ITGA2B (integrin subunit alpha 2b)
- CEP72 (centrosomal protein 72)
- OAZ2 (ornithine decarboxylase antizyme 2)
- INVS (inversin)
- CTBP2 (C-terminal binding protein 2)
- IL22RA1 (interleukin 22 receptor subunit alpha 1)
- PMAIP1 (phorbol-12-myristate-13-acetate-induced protein 1)
- CA4 (carbonic anhydrase 4)
- ASRGL1 (asparaginase and isoaspartyl peptidase 1)
- IL17RC (interleukin 17 receptor C)
- VIPAS39 (VPS33B interacting protein, apical-basolateral polarity regulator, spe-39 homolog)
- HDAC6 (histone deacetylase 6)
- PPP2R5D (protein phosphatase 2 regulatory subunit B'delta)
- PPP1R14B (protein phosphatase 1 regulatory inhibitor subunit 14B)
- DPT (dermatopontin)

Down-regulated or lower (26):
- ACKR4 (atypical chemokine receptor 4)
- ALDH6A1 (aldehyde dehydrogenase 6 family member A1)
- ANXA11 (annexin A11)
- AP2S1 (adaptor related protein complex 2 subunit sigma 1)
- ARID1A (AT-rich interaction domain 1A)
- ARID5B (AT-rich interaction domain 5B)
- ASF1B (anti-silencing function 1B histone chaperone)
- ATP2B3 (ATPase plasma membrane Ca2+ transporting 3)
- CALM1 (calmodulin 1)
- CAPN6 (calpain 6)
- CDK10 (cyclin dependent kinase 10)
- CHEK1 (checkpoint kinase 1)
- CLCNKB (chloride voltage-gated channel Kb)
- CLDN7 (claudin 7)
- CLPP (caseinolytic mitochondrial matrix peptidase proteolytic subunit)
- COX7C (cytochrome c oxidase subunit 7C)
- CPA2 (carboxypeptidase A2)
- DENR (density regulated re-initiation and release factor)
- DHDDS (dehydrodolichyl diphosphate synthase subunit)
- DRAM1 (DNA damage regulated autophagy modulator 1)
- ERG (ETS transcription factor ERG)
- GADD45B (growth arrest and DNA damage inducible beta)
- GRN (granulin precursor)
- GUF1 (GTP binding elongation factor GUF1)
- XBP1 (X-box binding protein 1)
- ZNF862 (zinc finger protein 862)
